Screen: Cell-essential genes and growth restrictive genes in RCH-ACV
Species: Homo sapiens
Database: BioGRID ORCS
Description: Genes with a negative log-fold change are essential in a B-ALL cell line, genes with a positive log-fold change confer a proliferative advantage upon KO in a B-ALL cell line
Cells: RCH-ACV (acute lymphoblastic leukemia cell line)
Setup: Timecourse, 14 Doublings
Phenotype: cell proliferation
Library: Human Improved Genome-wide Knockout CRISPR Library (CRISPRn, knockout, Cas9)
Format: Pool, positive and negative selection
Genes scored: 1404
Analysis: MaGeCK
Study: Lalonde ME (2023), PMID 36134452

Hits (1404):
YBX1, RPS15, DHDDS, H2BC4, RPS15A, RPS5, WDR33, TONSL, SNU13, RPL8, RPL13, RUNX1, DDX18, RPS20, SRSF3, RRM1, TUBB, H2BC9, ISCU, RPL5, ABCE1, TXNL4A, GGPS1, RPL19, MED20,
YRDC, IPO11, NSF, CDC27, RAN, TYMS, UBL5, ATP6V0C, RAD17, RPS8, RPL18, RPL23, POLR2L, AURKB, RPS14, ANKLE2, PPWD1, RPL4, SNRPD3, RPL27, XRCC3, ACTL6A, RPF2, BANF1, PLK4,
PSMB3, EIF1AX, SF3B5, PMPCB, DUT, RPL27A, RPS6, RPL15, PRPF38A, EEF2, PHB2, NAMPT, MYB, AARS1, SNRPA1, UBA52, DTYMK, CDC23, H2AC14, TAF6, SART3, DHODH, PHF5A, PAFAH1B1, RPS16,
GTF2A2, NOP16, SMU1, RAD51, MTHFD1, RPS13, PSMA7, TUBA1B, RPS29, RPS21, SRP19, RPS19, NMNAT1, UMPS, THG1L, WDR43, PPP2CA, COPA, POLR3B, RPS7, DIMT1, SPC24, UBE2I, DPAGT1, COPS5,
CDC16, GPX4, CLP1, NUBP1, PDPK1, CFL1, ADSL, SARS1, GABPB1, PRIM1, HEATR1, SSU72, RPL7A, RPS18, GART, DYNC1H1, IARS1, SDAD1, NSA2, RBM39, MED6, NARS1, RNF20, H2BC3, CDK6,
EIF2B4, LSM2, CAD, TIPIN, PSMG4, RPL36, CPSF3, TSLIG1, DDX10, NHP2, RPL37A, TIMM10, WDR82, DDX47, RPS2, PPAT, GRPEL1, CCT7, DKC1, UQCRFS1, DNM2, PGD, TUBA1C, MCM2, POLR2F,
RPAP1, VPREB1, PWP2, RPP38, MANF, PISD, HINFP, ABT1, ATP2A2, EIF4A1, H2BC7, PUF60, POLR2E, SNRPD2, DDX54, RPA3, DLD, DTL, ATP6AP2, RPL37, NOL6, U2AF1, GAPDH, RPS12, PPP1CB,
ATP6V1B2, POLD2, RPS9, ERCC3, WDR74, EIF5A, FPGS, MARS1, CTDP1, TINF2, UROD, EIF4A3, CBFB, CCND3, POLR2C, WEE1, RPP21, H2AC15, POLR2H, KARS1, TAF6L, HSPD1, PRC1, PES1, UBTF,
KIF11, RHEB, IMP3, RPSA, TIMM9, HSPA8, AHCY, POLD1, RPL38, SLC33A1, HMGCS1, CDK1, THOC2, SF3B6, DBR1, NUTF2, RAD51C, TCP1, RACK1, SNRPF, SEH1L, NUDT21, KAT8, DHX16, RPL13A,
RPL31, PSMA4, RPS3, GPN1, DCTN5, DYNLRB1, SS18L2, SPOUT1, BCS1L, TIMELESS, CHEK1, SDHC, ESPL1, SMC1A, DAD1, RPS23, ALDOA, HARS1, LUC7L3, NEDD8, PDCD2, NDUFAB1, RPS11, WDR18, POLR3A,
LRR1, LETM1, ABCB7, NCBP2, CDC42, RBBP4, CARS1, SNAPC2, PRPF19, HSPA9, RCL1, GPN2, EEFSEC, MAD2L1, CD79A, SF3A1, DDX21, RPL7, ERH, ATP5F1B, UTP20, POLR1F, GTPBP4, NVL, VCP,
TRAPPC3, CCNK, TRMT112, H2AC17, GINS2, ZBTB11, PSMA5, TUBG1, RANGAP1, YARS1, PPIL1, RPLP2, MLST8, PRMT1, VMP1, MYC, LYRM4, ALG1L1P, RPL11, PPP1R12A, RPL3, WDR55, TBCD, ATP6V0D1, AAMP,
TSR2, CDIN1, LSM4, BIRC5, SNRPD1, CSE1L, TTC4, DAP3, GMPS, SNF8, GMPPB, DHPS, TPT1, PPP2R3C, RBMX, SYK, CTNNBL1, XRCC6, RPL18A, NRBP1, FH, POP5, POLR3H, CPSF2, POLR2A,
VPS28, MDN1, UTP4, RPL10A, PSMD2, GNL3, FAU, PCNA, IMPDH2, CNOT3, OSGEP, PSMA2, FARSB, RUVBL1, H2AZ1, KIF23, POLA1, PRPF31, SNAPC4, PDRG1, POLR1C, SMARCB1, AIRIM, LAS1L, CCT2,
TOP3A, MCM3, TOMM22, MAGOH, GTF3C5, TPI1, EIF6, CHMP4B, PPCS, EIF3I, RPL36A, CHMP2A, CRNKL1, SBDS, SRSF2, POLR2B, H2BC11, EXOSC4, OGT, LIAS, EFTUD2, LONP1, KPNB1, UXT, SRSF1,
EPRS1, DONSON, EIF3D, RUVBL2, TRRAP, DDX20, ALG1, ELP3, TUBE1, PSMD11, CENPN, HSPA5, POLE, LIG1, DAXX, DHX33, PSMA6, ERGIC1, SAE1, NUS1, CTCF, ARL2, PPP4C, IGBP1, CDS2,
NSL1, POLR2D, SEC61A1, PMF1, UTP23, RRM2, BUD31, NFS1, LSM10, CTPS1, TUT1, CSNK1A1, PFDN2, RPA2, H2BC13, PHB1, FAM50A, GET3, BUD23, GINS1, GABPA, NUBP2, INTS3, CKAP5, HNRNPL,
GET4, SDE2, SNRNP35, PAICS, MCM6, PIK3CD, UBE2D3, NKAP, CCT4, EIF2B3, LTO1, TBL3, UBB, MRPL57, PLK1, MRPL41, ATP5F1A, LARS1, ATIC, POP4, HEMK2, PSMA3, PSMD6, EXOSC7, DDX49,
CSNK2B, INTS11, SUPT6H, DNAJC9, SMARCA5, ATP1B3, NIFK, TFRC, PTAR1, SUPT16H, TTC27, FSAF1, PRPF38B, NOP56, PGK1, CDC5L, PCYT1A, CD79B, EXOSC2, SRRT, ID3, RTCB, PSMD12, NAA15, RFC4,
PBX1, ELOF1, DNAAF10, DDX11, TIMM13, PAX5, MOCS3, TRIP13, RPL35A, ATP6V1A, RPIA, CRCP, CDC45, CTR9, SYVN1, IMP4, WDR24, WARS1, EIF2S3, ATR, ATP6V1E1, GUK1, POLR2G, EMC6, SLC25A3,
OGDH, CTU1, THOC3, MAK16, MEF2C, SAP18, FEN1, PRELID3B, MTG2, SRP54, EMC7, XRCC2, PAK1IP1, RPS24, IGLL1, CDT1, MED11, HJURP, COX6B1, RPL14, POLR1B, RPP30, DNLZ, SARS2, XAB2,
SSRP1, MTOR, WBP11, STX5, CDK9, SKIC8, PAM16, PRPF4, TBCB, KRR1, EIF2S1, RPA1, EIF3F, COA5, HYOU1, RRN3, PSMD4, EIF3A, RPP25L, RFC5, TUFM, RMP64, RICTOR, UBA1, GTF2B,
NPLOC4, NOC2L, MED28, CDC123, BRPF1, ORC3, HCFC1, PNO1, EIF2B5, BCCIP, ACTR10, TCF3, FIP1L1, EIF2B2, MED12, GNL3L, NUP160, TELO2, EIF5, USP39, SMC6, MFN2, PSMB6, VRK1, SUPT5H,
RIOK2, EIF1AD, DDX56, SF3B4, MIOS, YJU2, SEPSECS, CENATAC, MRPL23, SASS6, SEC13, AIFM1, VARS1, CDIPT, GINS4, POP7, TADA2B, RPL35, TP53RK, GARS1, RBM22, MARS2, MRPS14, RBBP6, NOC4L,
DDX46, RPLP0, DHX9, NRF1, NCKAP1L, WDR77, POP1, TUBGCP4, USP7, SIN3A, U2AF2, RNGTT, NCBP1, CIAO3, WDR1, RAE1, CIAO2B, VMA21, CAPZB, MRGBP, EIF1, CENPW, CMPK1, SNAPC5, PABPN1,
CHD8, NAA20, CENPM, UBE2M, SEPHS2, NAA50, ZWINT, CPSF4, RPLP1, GNB1L, ZBTB35, TMEM258, ARIH1, UTP25, WDR48, QARS1, SLC35B1, GEMIN8, TUBD1, SCO2, ASB3, DET1, TRMT5, OIP5, RHOH,
NRDE2, SRCAP, DDB1, PSMB1, HDAC3, TUBGCP2, RSL1D1, ZPR1, NELFCD, HNRNPK, CWC22, HAUS7, CCT3, NAT10, PSMC4, OSTC, IK, MRPL17, FLCN, METAP1, ACO2, NELFB, RBBP8, EIF2S2, MCM5,
SRBD1, GTF2E1, MAX, ANAPC5, PGS1, MED23, LSM11, H2AB1, MED14, TRNT1, BUB3, MRPS35, SNRPB, ALG2, FTSJ3, CINP, TRAPPC5, MRPL38, FARS2, ATP6AP1, RPL36AL, H2AC6, CDC7, ALG11, NOP2,
RRP12, PYROXD1, RTEL1, PPAN, RBBP5, CENPO, SF3B2, AP2S1, STRIP1, EFL1, SNAPC1, DCTN6, CPSF6, CPSF1, NCAPH, UFD1, DOHH, ECD, MRPS21, CMIP, DHX35, WDHD1, UBE2G2, PPIL2, WDR36,
POLA2, ILF2, CCT5, SETD1A, ILF3, SNRNP25, MED18, ELP6, PSMB2, H2AC12, LSM7, ANAPC10, PARS2, CSTF3, WDR70, SF3B3, MED4, EMC4, IPO9, MMS19, HNRNPH1, RPS19BP1, RAD9A, CD19, SMC4,
COPB2, MRPS33, PSMB4, XRCC5, TMEM41B, DNAJB11, VARS2, TTI1, EXOSC1, DCTN3, CHMP6, PCID2, THAP11, HMGCR, CLNS1A, TEFM, INTS9, GTF2H1, YY1, LAMTOR2, ABCF1, SAMM50, SLC4A7, PFAS, YKT6,
NIP7, URM1, ZC3H4, PRKRIP1, GSPT1, TRNAU1AP, ATP5MG, DERL2, NOB1, HSD17B12, UTP6, HGS, MED21, KCTD10, EBF1, MRPL34, ZCRB1, LEF1, GPKOW, COPS3, RBM25, KIN, SGF29, TAF1, PMPCA,
CENPA, GRWD1, GEMIN5, GPS1, EZH2, ZBTB17, ELOB, CHAF1B, HAUS5, TMEM208, ATMIN, TMED10, HAUS4, MAT2A, WDR83, PSMD3, AASDHPPT, FBL, BRD4, WDR75, COASY, NUP85, ARF1, SEC62, DDX59,
NCAPH2, EIF3B, RACGAP1, NUMA1, MRPL28, FDPS, CHCHD4, MDM4, TAFAZZIN, COQ2, ISG20L2, TNPO3, TRPM7, UQCRC2, SLC31A1, NUDC, PPA1, MPDU1, ATRX, TAF1C, POLRMT, BCL2, MRPS25, ARMC7, BRF1,
LARS2, HYPK, COX4I1, EXOSC6, NDUFA13, EIF2B1, SAP30BP, ZNF207, CDK12, GBF1, RBM14, HSCB, SLC25A19, BYSL, GEMIN4, RAD51B, PRELID1, PPP2R2A, DARS2, NHLRC2, UTP11, HIRA, DHX29, SART1, SDHAF2,
AUP1, WDR20, SMC2, SSH2, EIF3G, HUS1, HTATSF1, PPP2R1A, SLC39A10, FBXW11, RBM19, COQ4, NOL9, IPO13, WDR46, RPL28, GTF3C1, SYF2, GTF3C4, ARFRP1, DDX23, PRPF8, GAK, QRSL1, PPIE,
MBNL1, RRP9, HAUS1, NOP58, PSMG3, SF3A3, MRPS24, PRMT5, FARSA, HSD17B10, EIF4G1, COPB1, COPE, NDUFA3, TSC2, PRPF6, CDC20, HNRNPU, ARID1A, DNMT1, CLTC, OGA, MSTO1, ELAVL1, H4C11,
MRPL36, DDOST, POT1, NAA25, CREBBP, WDR25, SNRNP200, TTF2, COX11, MRPL21, PELP1, NDUFS7, INO80, TRIAP1, CHKA, LDB1, HUWE1, CCM2, SRRM1, PSMC2, XPO1, PCBP1, AQR, NOL7, PDCD11,
TFB2M, ZNF335, DDX39B, RRP7A, EIF3M, WDR59, EXOSC3, NUP93, DDX51, RPN1, NSMCE3, KMT2B, CEP43, ARCN1, ATP5F1C, NUP133, PHAX, COA7, GNL2, EBNA1BP2, THAP1, DHX37, VMA12, GCLC, PTPMT1,
TWNK, NLE1, COPZ1, CEP350, NDUFC2, TBP, TFB1M, TANGO6, NCAPG2, RHOA, SOD2, MRPL47, PFN1, ORC2, TPR, NCAPG, PKM, MEPCE, U2SURP, MED24, TUBGCP6, DDX27, TSEN34, TRA2B, VMA22,
TSR1, RPTOR, RPN2, RTF2, ING3, TTC1, PNKP, AFG2B, IMMT, SBNO1, RABGGTA, SPDL1, MBTPS1, THOC5, KDM5C, PDXK, NUP214, VPS53, KDM2A, MRPL43, NDUFB9, PTBP1, ZEB2, MRPL27, COA4,
PTPN23, PRPF3, MED22, SUPV3L1, DDX55, VEZF1, IKZF1, ATP5MF, MLLT1, DR1, EXOSC8, COX5A, SEC63, TRAPPC1, TPRKB, FDX2, PSMC3, NOP9, CCNH, EIF4G2, TADA3, SMG5, WDR3, MAPKAP1, TUBGCP3,
NBAS, DMAP1, SYMPK, DIDO1, USP36, TICRR, ZNHIT1, DLST, STX18, MRPL53, NDUFS8, ATP5F1D, SUGP1, PPCDC, PRPF40A, SEC61B, AARS2, ACTB, ELAC2, BAP1, CDK13, CRLS1, NUP155, ZMAT2, POLR2I,
WDR7, CENPP, RINT1, ARPC4, CDC37, URB2, RNASEH2A, WAPL, EP300, MED26, SDHA, FNTB, BTK, GEMIN2, MRPS34, DCTN4, FDXR, SUZ12, RIC1, USP9X, YTHDC1, MICOS13, ZC3H8, PSMB7, ERCC2,
USP37, NDOR1, GTF3A, ANAPC1, PPP1R8, OSBP, VPS18, H2AC18, AP2M1, RAD21, PKMYT1, PNN, MRPS26, TAF5, BMS1, PQBP1, SUPT20H, STIL, SLC39A7, KANSL3, MVD, MCM10, RPE, CEP192, NDUFB7,
SRSF11, BLTP2, DNAJA3, RAP1B, GTF2F1, RPF1, ARID2, NDUFAF7, COPG1, PAF1, VPS16, MIS18BP1, MRPS18B, PSMD1, MEN1, DICER1, B4GALT7, DDX41, UPF1, NUP58, CCDC86, ATP6V0B, TRAF2, ZRSR2, CCNF,
RNPC3, PTCD3, ACIN1, RFC2, GTF3C2, CIAO1, DHX8, SINHCAF, DERL1, TFAM, MED27, VPS72, NUFIP1, LAMTOR4, SLC7A5, EWSR1, ENO1, XPO5, ELL, MSL1, RBM42, SNUPN, PCF11, THOC6, NDUFA2,
RNF40, LENG1, SAP130, ATF4, YARS2, RRS1, TRAPPC8, ATP6V1H, GINS3, PPP1R15B, LIPT2, NIPBL, NDUFA11, RMP24, PPRC1, MCM7, MRPS18A, RNF4, IWS1, EIF3H, LSM6, NPAT, TAF5L, INCENP, SYS1,
IRF4, ANAPC2, TAF8, NAA30, PAXBP1, DNAJC11, EP400, CDCA5, PIK3R4, METAP2, GFER, TRUB2, SLC25A51, TLNRD1, DDX24, PSMB5, MCRS1, MRPL52, MATR3, SRPRB, NSUN4, METTL3, GPATCH1, OTUD5, LIN52,
DDX42, DPM3, SF1, ADAT3, MAD2L2, PMVK, PPIH, MYBBP1A, SRSF10, PRKCSH, ROMO1, NUDCD3, NUP153, TSEN54, NUP205, USP5, SMARCE1, ALYREF, INTS15, UBE3D, KAT5, STK40, NSMCE1, DPF2, ZNF574,
ABHD11, SRSF6, BOP1, UBE2T, TRIM28, SSBP1, MRPL49, SRSF7, DDI2, DGCR8, LSG1, SFPQ, CAMLG, ECSIT, NDUFA9, GNB1, TFIP11, SFSWAP, MRPS30, CYC1, ADNP, KDM8, SETD2, UBE2C, MAD2L1BP,
ATF7, SMG7, CTU2, SSR1, INTS1, ATXN2L, CLASRP, ELP1, CRAMP1, MED16, PRDM10, SLC7A6OS, TIMM29, ESS2, CDK11A, GAR1, ZNF687, POLR1E, NUCLEOLIN, BRMS1, COPS6, TIMM22, ERG, BPTF, HK2,
NDUFB2, CREB1, CCDC22, MRPS2, MED9, FOXK1, DPH6, AATF, SLC3A2, MRPL9, ING5, MRPS12, YEATS2, ARGLU1, PRR13, USE1, POLR3E, EIF2AK4, ZNF281, SRPRA, CNOT2, CNOT4, NXF1, TAF10, C9orf78,
GLRX5, KTI12, RBM33, SRF, CIAPIN1, SHQ1, TSEN2, EXOSC5, MRPL14, MIMS1, YPEL5, NDUFAF3, TFAP4, BUD13, OXSM, KNTC1, SURF4, UBE2S, LSM12, MED29, COG8, SEC11A, CBX2, USP8, COA3,
MRPS22, SMARCD1, TRIR, EHMT2, NDUFB8, G6PD, BCL11A, PTPA, CEP57, GATB, MRPL55, MRPS7, ZNF285, UXS1, FANCD2, CIRSR, TACC3, AGPAT2, THAP3, FOXRED1, DDA1, MRPL19, UBALD2, C19orf25, MAZ,
SUSD6, XPO7, MAGT1, PDCL, B4GALT1, MAP2K7, PTK2B, STT3B, RBM18, SOX11, TMEM131L, LAPTM5, TP53, RNF7, DGKD, CDC50A, BIRC6, RAP2B, RAP1GAP2, QSOX2, MAP4K4, RASA3, LZTR1, SOX4, ARHGEF1,
KCTD5, P2RY8, GNA13, RIC8A
